# GABRA5 knockdown 96h HT29

Organism: Homo sapiens
Source: Enrichr library L1000 Kinase and GPCR Perturbations
Set type: genes differentially expressed after knockdown, knockout, mutation or overexpression of the named gene
Resource: https://clue.io/

Up-regulated or higher (300):
CFAP43, DLX2, RABGGTB, CDK14, OR2H2, SUB1, GSTA3, SSX7, KATNIP, CRHR1, ARHGAP15, PRMT2IP, CDH18, ELAC1, GLP1R, CENPM, FAM76A, TRAPPC6A, TEF, ZC2HC1C, PACSIN3, MATN1, ZNF263, MKRN7P, POLR1C,
RAB3GAP2, RNF216, HUWE1, CD300A, GOT1, L2HGDH, ERN1, HOXB5, KIAA1549L, RNF40, SCUBE3, FAAH, IRF2BP1, MT1G, NEUROD1, LZTS3, UBXN2B, KHDC4, TMT1A, FBXO42, PCDHGC3, PEX5, TXN2, AGRP, MRTFA,
HOXD3, AMN, PAK3, LOC399904, VGLL1, SPP1, P2RY10, GSTM4, DDX47, NELFE, CSF2RA, FRS3, MMACHC, BTN2A1, KERA, SARDH, BRD7, EEF2KMT, GRM1, THRB, CBLB, THAP7, GFOD3P, SERPINA3, IBTK,
EIF3M, UBFD1, OSBPL7, RHPN1-AS1, LIPE, PPFIA2, MOK, PHYHIP, H4C6, TFPT, KLHL11, DGKE, WDR74, CHAT, TMPRSS2, ATG5, FAM153A, AANAT, EFNA4, WDTC1, LTA, NUDC, LAGE3, SLC29A2, TUB,
HDAC5, SH3BGR, GLRA1, TRMU, POLE3, PCDHB17P, HOXA3, PBOV1, AZIN1, FSHR, NOL12, RABEP2, PPIAL4A, VPS11, PNLIP, P2RX2, CENPT, MAPK4, CTRL, S1PR1, CDH3, MINK1, RNLS, SRY, JAK3,
DGKA, PSMC5, SNU13, MAGOHB, MPHOSPH6, CACNA1E, SRP19, GPR173, BANF1, NNMT, TMEM177, CLDN11, LRRC61, MT1X, PDE2A, SLC6A5, KRT75, SGF29, PCDH17, OR5I1, N4BP3, HTR3B, FOXB1, GNRHR, HEMK2,
KNOP1, HACL2, ACKR5, CEACAM8, AOC4P, PASK, OCLM, IL37, NT5DC3, RASGRP2, HNF1A, CBX8, INSIG1, OMG, ZNF460, KCNK5, FMR1, RPS3A, GFER, AMBN, HSPG2, TRPV5, C1QTNF1, RNF185, PCBD1,
EDDM3A, PSME3IP1, KRT83, H2AC16, PDPR, MTFR1, CANT1, RUNDC3A, PLXNB2, VAX2, SLC1A4, B3GALT5, TECR, GLI2, GSTZ1, RLBP1, FAM204A, SUMO1, NCKAP1, CBLN1, CC2D1A, ZNF324B, WRNIP1, GNAO1, STOML1,
PROZ, SEC63, KRTAP5-9, CDH6, GRM5, THAP11, PDE1B, TNPO3, SEPTIN4, HFE, DSCC1, SLC25A28, NBN, POLH, NSFL1C, ATN1, TNFRSF9, SMG7-AS1, PNMA2, RAB31, EXOSC1, RECQL5, PRICKLE3, ADGRL1, G6PC1,
CAMK2B, FASTKD4, RNF39, ILRUN, ZIC4, TGFBRAP1, GGA1, MEGF8, GPR85, LINC01558, MTSS2, MAK, TBX10, SPN, GPR50, KIR2DL2, TNS4, AVPR1A, MYCL, GDAP2, CPM, BBOX1, MDH1, PRMT8, DDX49,
CPVL, CNKSR1, PRRG2, SEMA7A, KIF3B, STAM2, ULBP1, SLC25A32, SPRED2, GPER1, FKBP14, MAP1A, PHLDB1, FANCA, PBX2, CTSK, RFPL3, ADAM17, CCNA1, BCR, PANK4, ZMYM3, NDRG2, QRSL1, SQOR,
IGFALS, TOP3B, TACR1, GSTM2, CD3E, TOX4, SMAD5-AS1, MRPL35, PTGDS, PCDHGB6, NDUFAB1, ZNF440, NCK1, LCK, ADRA2C, C11orf16, SSRP1, NIPAL2, COLEC12, STOM, SMPD3, ABO, KCNIP2, SPATA6L, MYO3A

Down-regulated or lower (300):
ABCC10, ABTB2, ADAM19, ADAM23, AFF4, AGFG2, AKR1D1, ALOX12, AMOT, AMPD3, ANKMY2, ANKRD7, ANP32B, AOC2, AP4M1, ARHGAP24, ASIC2, ASIC4, ASTN1, ATF4, BACE2, BAK1, BAZ2A, BMAL2, CABP5,
CBL, CCR10, CD2, CD226, CD6, CD80, CDC20, CDC25A, CDK5R1, CEACAM4, CEP104, CEP135, CEP76, CHD9, CHERP, CHRNA1, CHRNA9, CIITA, CNDP2, CNOT9, CNTLN, COA1, COPA, CPLX2, CR1,
CRYBA2, CRYGC, CRYL1, CT62, CTCF, CTLA4, CYP2R1, DCP1A, DCUN1D4, DHX15, DIAPH1, DIRAS2, DLC1, DNM1, DNM1L, DPH2, DPY19L1P1, DR1, DTL, DYNC1LI1, EEF1E1, EIF3F, EIF4G2, EMSY, ERCC4,
EXO1, EXPH5, EXTL3, FAH, FAM193A, FASTKD2, FBLN2, FBLN5, FCGRT, FER, FPR2, FSTL4, FYCO1, GAPDH, GMEB1, GOLGA6A, GOLGB1, GP1BB, GP5, GPN3, GPR15, GPR157, GPR75, GPX3, GRIA4,
GSK3A, GTF2H1, HABP4, HGC6.3, HMG20B, HMGA1, HNRNPH3, IER3, IFNAR2, IGHMBP2, IL23A, INPP1, INSL3, IPO5, IST1, ITFG1, ITGB3, IVNS1ABP, KCTD5, KDM3A, KDM5A, KPNB1, KYAT1, LARP4B, LEP,
LGALS8, LINC00328, LOC100507630, LRIT1, LSM14B, LSM2, LTK, MAFK, MAP2K4, MAP3K19, MAP4, MAPK13, MAPKAPK2, MCPH1, MED21, MEPE, MEX3D, MFAP3L, MGAT4B, MLX, MNAT1, MUC5B, MVB12B, N4BP1, N4BP2L2-IT2,
NAA60, NAT1, NCOA2, NDC1, NDOR1, NECAP2, NECTIN2, NEMF, NLGN4Y, NOL10, NOP14-AS1, NOSIP, NSUN6, NT5C, NUDCD3, OAZ1, OAZ2, ODF1, ONECUT1, OPLAH, OR1G1, OR7C2, PANX1, PAQR4, PBRM1,
PCDHA3, PCDHB12, PCIF1, PDHA2, PDLIM7, PDS5B, PEAK1, PEF1, PFDN6, PHGDH, PIAS2, PIK3R3, PIK3R4, PKM, PLP2, PML, PNISR, POLR2B, POLR2J, POMZP3, PPP1R12A, PPP3R1, PRKACG, PRKD1, PTBP1,
PTK6, PTPN12, RAB2A, RAB3B, RAMP3, RELB, RGS12, RHOBTB2, RINT1, RLF, RNF4, RNH1, ROR1, RORB, RP2, RPL13P5, RPL19, RPL24, RPL27, RPL6, RPL9, RPLP1, RPLP2, RPS10, RPS13,
RPS2, RPS27, RPS6, RPS6KA1, RPS6KA4, RRAGD, RTF1, S100A10, S100G, SAE1, SAFB, SCT, SEC31A, SENP2, SEPTIN8, SERTAD2, SH2D1A, SIAH1, SIRT3, SLC25A10, SLC35F6, SLC9A3, SLC9A6, SMARCA4, SMCP,
SMR3B, SP2, SPIDR, SPRING1, SRPRA, STRAP, STX3, SUCO, SZRD1, TAFAZZIN, TAP2, TAS2R14, TBX4, TCF3, TCL6, TDRD7, TEX261, TGM1, TMEM160, TMEM50A, TMF1, TNFSF10, TNIK, TNIP2, TNKS,
TRAF2, TRAV8-3, TRBC2, TRIM66, TRIM68, TRRAP, TSC22D3, TSC22D4, TSSC4, UBA52, UBE2A, UBXN1, WTAP, ZBTB43, ZBTB6, ZFP64, ZFPL1, ZFY, ZNF14, ZNF257, ZNF428, ZNF556, ZNF75D, ZNF814, ZSCAN32
